Organism: Homo sapiens
Source: CM4AI KOLF21J CRISPRi Gene Perturbation Atlas, Harmonizome

Up-regulated genes (283):
LY6H, NAA11, CCT5, TMEM94, PLA2G4E, NAPA, NANOS3, PCDHB13, KCNK12, MTFP1, RPL27, PTGER4, FBXO47, CDYL2, TBC1D28, GABRR1, STAB1, RAD9A, GDNF, SVEP1, CA4, TMEM40, CLCN4, F5, ODF1,
NIPAL4, CCDC27, R3HDML, FZD9, SGCG, CLGN, OR10A2, LDLRAD2, EIF3E, SGCE, BCAT1, NYX, LY6L, NBAS, RBP4, HMGN3, FAM107A, LHX2, SLCO1B3, UGT8, SFXN3, PRTN3, CFAP65, CMPK2, MARS2,
NPAP1, SLC12A3, MAGEC3, FOLR1, CYLC2, C1QTNF1, LY6G6C, HBA2, ELAVL3, TUBA3D, LRTM3, ZNF831, ST7L, MYOC, UBE2S, IL12RB1, DYNLT4, RAD51AP2, ECE2, NUTM2A, C2orf66, NDC1, SHISA4, ASB4, GSDMA,
TOPORS, CCDC13, LY6G6D, SNRPC, PTGER1, RASAL3, IFIH1, DDX3X, CCHCR1, NUPR1, DEPDC7, CTXN2, C11orf96, RLBP1, RNF122, FBXL8, IGFL4, GPR37L1, NEURL3, ABLIM3, CLEC19A, AQP4, OR52H1, CITED2, OR51L1,
C7orf57, MRPL53, EFHB, COL20A1, TMPPE, MAS1, PLIN3, MS4A6E, MYF5, EFCAB7, CEP250, ITGA10, IL5, NCR3, KLK4, LANCL3, GNLY, FCER1G, RPS27A, MS4A5, ADIRF, PCDHB4, ZNRD2, TSHB, SPOPL,
ZNF823, MAJIN, LDAF1, ALB, ABTB1, ALPK2, ERRFI1, MBOAT4, TMEM204, STAT5B, PAIP1, AANAT, EQTN, ADAD2, SCML2, ERICH6, C19orf84, SP7, IL1R2, PCDHGC3, LURAP1L, CCL27, CD200R1, TRAF3IP3, SPINK13,
MB, SMPX, PEAK3, EEF1B2, GABRR2, ASTL, ZNF189, RNF103, TMEM190, C1QTNF9, SFTPD, PLA1A, RHOT1, REELD1, HAVCR1, ANKRD30A, LAMP3, TAL2, ACSM1, PCDHGA9, ZMYND12, RGPD3, SCG2, MRPL27, TMBIM6,
CSMD3, DENND1C, SPMAP2, EMX1, OR2B6, KCTD18, KCNJ10, CTNNA2, ERMN, PDIA2, H1-6, SDR16C5, CROCC2, TG, HTR3C, SKA1, XCL1, CHI3L2, SLC39A5, KCNS1, AGA, GOLGA6L4, COPS3, SERPINB6, RPL39L,
EDIL3, CRB1, MRPL12, FSCN3, LHX1, MYBPHL, CALML5, RFX8, SCARB1, MTTP, NBPF10, MINAR1, SPINT4, LUZP2, NPY5R, PSMB2, GGTA1, EPHA8, SPDYA, ARSH, CARD6, CSRP3, ITK, REC114, SYCP3,
BICD2, GABRA4, ACOT1, KCNE1, THRSP, DNAJB13, P2RX1, LOC124904542, RIN1, GPAT2, CCR9, UQCRC2, TMEM86A, ZBTB24, MRPL51, GOLGA8T, LDB3, CLXN, CLEC2B, CELA3B, HDHD3, LOC124901449, CDKL4, TEC, SPINK4,
CNDP1, POLR2H, POTEJ, TRMT9B, OASL, COX10, FPR3, TSPAN8, CAPN11, TENM2, CALB2, TDRD12, TSPAN32, OLFM2, IQCF5, LY86, PDC, TTPAL, B3GALT2, DRC5, OR7C1, ZNF33B, NSUN6, MARCOL, TRIM54,
LRP10, CPO, ZBTB7A, KCNK16, ZSWIM2, SLC25A45, APOL6, SLC37A2

Silenced gene: ZCCHC3
